Silenced gene: IDS
Species: Homo sapiens
Database: CM4AI KOLF21J CRISPRi Gene Perturbation Atlas, Harmonizome

Up-regulated genes (221):
ACER2, ADAM29, ADGB, ADRB1, AGRN, AKR7A3, ALB, AOC1, APLNR, AQP10, ARPP21, ARSD, ARSJ, ATP13A3, B3GNT6, BOP1, BRDT, C10orf90, C1orf232, C1QL3, C1QTNF9B, C22orf31, C3AR1, CAPN14, CAPRIN2,
CARD9, CATSPER3, CCR8, CD274, CD2BP2, CDCA8, CDX1, CELA2A, CELSR1, CEP295, CFAP46, CFB, CHI3L2, CIMAP2, CIMIP4, CLDN9, CLEC12A, CLEC4D, CLIP4, CNGA3, CPSF4L, CRYAA, CRYBB2, CRYGB, CSTA,
CTXND1, CXXC5, CYBB, CYP4A22, DBH, DDTL, DDX53, DLX3, DMBX1, DNASE1L3, DUSP29, EDN2, EIF3G, EMC7, EPX, ERLN, F5, FANCB, FBP2, FCER2, FGF17, FKBP1C, GAPDHS, GARIN6, GASK1B,
GATA5, GDF9, GJA10, GJA5, GJB3, GML, GNAT3, GNGT1, GOLGA1, GOLGA8K, GP1BB, GPD1, GPR21, GPR62, GRAP2, GYPB, H1-6, H2BC1, HBA1, HOMER2, HSPA1A, HSPB7, IFI35, IFITM10, IKZF5,
IL22RA1, IL31RA, IL3RA, IL5RA, KCNA1, KCNJ4, KCNN4, KCTD21, KDM1B, KL, KLF17, KLK8, LOXL4, LRRC61, LRRN4, MAJIN, MAPRE2, MGAM2, MIA, MLIP, MOBP, MRGPRX3, MSLN, MYADML2, NDST4,
NISCH, NKD2, NLRP11, NLRP6, NME7, NOC4L, NOP9, OOSP4B, OR10A2, OR13G1, OR1B1, OR2A1, OR51I2, OTOP1, PCDHA10, PCK2, PEX11A, PITX2, PKD2L1, PLA2G4A, PLD1, PLEK2, PLEKHG7, POC5, POTEE,
POTEJ, PRG4, PRKAG1, PSMA8, PYDC5, REEP3, REG1A, RETNLB, RNF224, ROPN1L, S100A9, S100B, SACS, SCGB1A1, SCN10A, SCUBE1, SDHD, SGCG, SLC12A7, SLC2A14, SLC6A18, SLC9C2, SLCO5A1, SNX29, SNX5,
SOWAHB, SRMS, SRPX2, SULT1A4, TAB3, TBCC, TBPL2, TBXT, TCAP, TCN1, TFAP2A, THUMPD1, TLX2, TMEM215, TMEM45B, TMEM74, TMPRSS12, TMPRSS13, TNFRSF14, TPH1, TPTE, TRIM63, TRIM74, TRPC5OS, TTR,
UBA2, UCN, UNC13C, VEGFD, VPS39, VSX2, VWA3B, VWA7, WDR97, WNT4, ZAR1, ZFR2, ZNF256, ZNF467, ZNF48, ZNF679, ZNF705D, ZNF831, ZNF850, ZSCAN4, ZWINT
